Organism: Homo sapiens
Source: Harmonizome dataset LINCS L1000 CMAP Signatures of Differentially Expressed Genes for Small Molecules
Set type: small molecule perturbation
Association: gene-small molecule associations by differential expression of gene following small molecule perturbation
Measurement: gene expression by L1000 assay

Increased expression (64):
- 1060P11.3
- ABCC4 (ATP binding cassette subfamily C member 4 (PEL blood group))
- ARG2 (arginase 2)
- ASNS (asparagine synthetase (glutamine-hydrolyzing))
- ATF3 (activating transcription factor 3)
- BAX (BCL2 associated X, apoptosis regulator)
- BTG1 (BTG anti-proliferation factor 1)
- BTG2 (BTG anti-proliferation factor 2)
- C1R (complement C1r)
- CCL20 (C-C motif chemokine ligand 20)
- CCL5 (C-C motif chemokine ligand 5)
- CDK19 (cyclin dependent kinase 19)
- CDKN1A (cyclin dependent kinase inhibitor 1A)
- CEBPB (CCAAT enhancer binding protein beta)
- CFH (complement factor H)
- CHAC1 (ChaC glutathione specific gamma-glutamylcyclotransferase 1)
- CHPT1 (choline phosphotransferase 1)
- CIAPIN1 (cytokine induced apoptosis inhibitor 1)
- CTH (cystathionine gamma-lyase)
- CYFIP2 (cytoplasmic FMR1 interacting protein 2)
- DDB2 (damage specific DNA binding protein 2)
- DDX3Y (DEAD-box helicase 3 Y-linked)
- EEF1A2 (eukaryotic translation elongation factor 1 alpha 2)
- EGR1 (early growth response 1)
- EGR2 (early growth response 2)
- EGR3 (early growth response 3)
- EIF1AY (eukaryotic translation initiation factor 1A Y-linked)
- FAS (Fas cell surface death receptor)
- FDXR (ferredoxin reductase)
- FHL2 (four and a half LIM domains 2)
- FOSB (FosB proto-oncogene, AP-1 transcription factor subunit)
- GADD45A (growth arrest and DNA damage inducible alpha)
- GDF15 (growth differentiation factor 15)
- GNG11 (G protein subunit gamma 11)
- GSPT2 (G1 to S phase transition 2)
- H2BC12 (H2B clustered histone 12)
- HSPB8 (heat shock protein family B (small) member 8)
- IGHM (immunoglobulin heavy constant mu)
- ISCU (iron-sulfur cluster assembly enzyme)
- KDM5D (lysine demethylase 5D)
- KLF4 (KLF transcription factor 4)
- KLK2 (kallikrein related peptidase 2)
- MAFF (MAF bZIP transcription factor F)
- MAOA (monoamine oxidase A)
- NKX3-1 (NK3 homeobox 1)
- NR4A1 (nuclear receptor subfamily 4 group A member 1)
- PCDH9 (protocadherin 9)
- PHLDA3 (pleckstrin homology like domain family A member 3)
- PIK3C2B (phosphatidylinositol-4-phosphate 3-kinase catalytic subunit type 2 beta)
- PMAIP1 (phorbol-12-myristate-13-acetate-induced protein 1)
- PSAT1 (phosphoserine aminotransferase 1)
- RETREG1 (reticulophagy regulator 1)
- RHOB (ras homolog family member B)
- RPS27L (ribosomal protein S27 like)
- SESN1 (sestrin 1)
- SLC26A2 (solute carrier family 26 member 2)
- SLC7A5 (solute carrier family 7 member 5)
- SYNE3 (spectrin repeat containing nuclear envelope family member 3)
- TNFRSF10B (TNF receptor superfamily member 10b)
- TRIB3 (tribbles pseudokinase 3)
- TRIM22 (tripartite motif containing 22)
- TSPAN6 (tetraspanin 6)
- YBX3 (Y-box binding protein 3)
- ZMAT3 (zinc finger matrin-type 3)

Decreased expression (64):
ANXA3 APOA2 ARL4C AUTS2 BASP1 C2CD2 CAST CCND1 CD24 CDC20 CHGB CHN1 COL1A2 COL3A1 COL5A2 CRABP2 CXCL14 CXCR4 DKK1 ENOPH1 F3 FBN2 FOLR1 FSCN1 GABBR2
GABRP GJA1 GPRC5A GRIA2 GSTP1 HBB IL1RN INAVA KLK10 KRT16 KRT19 KRT5 LAMA3 LCN2 LOXL1 LOXL2 MALL MEIS2 MMP1 NQO1 PDGFRA PFKFB3 PI3 PLAU PODXL
RCAN2 RGS4 S100A7 S100A9 SDC1 SERPINB1 SLC16A3 SLPI SPRR1A SPRR1B TACSTD2 TIMP3 TPBG TPM4

Gene list: BRD-K46056750_AZD-7762_A375_24_h_0.04_um
